CPC019 HCC515 6H-BRD-K68690198-10.0
Homo sapiens, Enrichr library LINCS L1000 Chem Pert

Set type: genes differentially expressed after treatment with a drug or compound
Resource: https://clue.io/

Up-regulated or higher (63):
ACO2, AKIRIN2-AS1, AP2S1, AP3S2, APEH, ARID4B, ARSD, ATP6V0C, ATP8B2, CAPN1, CAPRIN1, CCKBR, CYP2E1, EAPP, ECHDC2, FAM234B, FYN, HNRNPR, HSPH1, HTR3A, IDH3A, IFT122, IGF1R, ISL1, ITGA4,
ITGA5, ITGA6, ITGBL1, KAT7, KAZN, KHDRBS3, KIAA0509, KLC2, KRT31, LDLRAP1, LGI1, MBNL1, MEAK7, MVB12B, NCAPD2, NOLC1, NPEPL1, NPM1, NPR1, OTOF, P2RY2, PAGR1, PARM1, PCLAF, PDE4A,
PID1, POU4F2, PPP2R2D, PPP6R1, PRDM16, PRPF40A, PRY, PSMD10, REEP4, RELB, TDRD3, VIPAS39, ZNF329

Down-regulated or lower (33):
ABCF3, ADAMTS9, AMIGO2, ANO2, ARTN, BCKDK, BHMT, BMP2K, BNC2, CDHR1, CEP135, CRKL, DNAJC4, ELOC, EPAS1, ERLIN1, FPGS, GP9, GPAA1, HCG4, IL17RC, NMT1, PLSCR1, PTPRJ, RFPL2,
RFX1, RHOA, SGF29, SIKE1, SMYD3, TADA3, TIMELESS, TIPARP
